# Cfos-Sox9 Reprograms Chondroblastic Osteosarcoma GSE89014 1

Organism: Mus musculus
Source: Enrichr library RNAseq Automatic GEO Signatures Mouse
Set type: genes differentially expressed between conditions of a GEO RNA-seq study

Up-regulated or higher (250):
A630001G21Rik, Acta2, Actc1, Adamtsl3, Adar, Adgrf5, Akap12, Amotl2, Amy1, Antxr1, Arf2, Arhgap1, Arhgap31, Arrdc4, Atoh8, AW011738, B2m, B3gnt5, B4galt3, Baz2b, BC023105, Bcl2, Bst2, C1qtnf6, C3,
Cald1, Capn3, Card6, Casp7, Ccbe1, Cdc42ep1, Cfap70, Clec2e, Cnnm4, Col20a1, Cp, Cpeb3, Csprs, Csrp1, Ctla2a, Ctnnd1, Cxcl12, Ddx60, Dhx58, Dipk1a, Dlc1, Dtx3l, Dusp16, Efnb1, Egfr,
Ehbp1l1, Eif2ak2, Emb, Emc2, Endou, Entpd6, Erap1, Ermp1, Etv6, F830016B08Rik, Fam149a, Farp1, Fas, Fat1, Fat4, Fbln5, Fbn1, Fgd1, Fgf7, Fgfr2, Fzd5, Galnt13, Gbp2, Gbp3, Gbp5,
Gbp7, Glrx, Gm10357, Gm11331, Gm20431, Gm2619, GM42641, Gm43302, Gm4841, Gm5345, Gm5970, Gm6548, GM9747, Gm9913, Golm1, Gpm6b, Gpsm1, H2-D1, H2-K1, H2-Q10, H2-Q4, H2-Q5, H2-Q6, H2-Q7, H2-T10,
Haus7, Helz2, Hmgn2, Icam1, Ifi203, Ifi27l2a, Ifi44, Ifih1, Ifit1, Ifitm3, Ifngr1, Igf1, Igf2, Igtp, Iigp1, Iigp1c, Il20ra, Ints6l, Irag1, Irf7, Irf9, Irgm2, Irs1, Isg15, Kansl3,
Klf2, Klhl3, Kmt2e, Lactb, Ldhb, Lgals3bp, Lgals9, Lima1, Lpar6, Map4k4, Mapkapk2, Mark1, Hgf, Myd88, Myh11, Myl6, Myl9, Mylk3, Nmi, Myocd, Myom1, Nedd9, Neo1, Nkd2, Npnt,
Nuak1, Oas1a, Oas1b, Oas1c, Oas1g, Oasl2, Ogfr, Ogn, Id3, Or2y7, Palld, Pard6g, Parp10, Parp12, Parp14, Parp9, Pcdh19, Pdlim1, Peg10, Phf11d, Pi15, Pik3r3, Plekha4, Plekhh2, Plscr1,
Plscr2, Porcn, Pou6f1, Prr5, Psmb8, Psme1, Ptprg, Ptprk, Rasl11b, Resf1, Rffl, Rigi, Rnf128, Rnf213, RP23-325D10.3, Rpgrip1l, Rspo2, Rtp4, Samd9l, Sh3bgrl, Sh3rf1, Skida1, Slc7a2, Slfn2, Slfn8,
Smad6, Smo, Smpd2, Smurf2, Snx18, Sp100, Sp110, Sp140, Srf, Ssbp3, Sspo, Stat1, Stat2, Ston1, Sufu, Swap70, Syde1, Tagln, Tap1, Tgm5, Thbd, Thsd4, Thsd7a, Tle4, Tlr1,
Tmem176a, Tmem176b, Tmtc1, Tor3a, Trim12c, Trim25, Trim30a, Trim30b, Trim34a, Tsc22d3, Tspan6, Tsr2, Ugp2, Unc5b, Usp18, Vgll3, Xaf1, Zc3h7b, Zfp503, Zfp512b, Zfp618, Zfp637, Zfp862-ps, Zmynd15, Zyx

Down-regulated or lower (250):
Rab3d, Hrh1, Rhpn2, Plp2, Anxa5, Sox2, Serpine1, Polm, Ptpn22, Gzmb, Sh3bgrl3, Scn9a, Adam3, Syt6, Gcnt1, Plvap, Ndrg4, Arid3c, Ccdc180, Cadm4, Cavin1, Esyt3, Sema3e, Rac3, L1cam,
Kcnd3, Zeb1, Hba-a1, Prkca, Ngef, Tafa5, Pdgfc, Cd9, Psd3, Ppl, Cystm1, Pla2g2d, Eps8, Noct, Sun1, Col18a1, Adam8, 6430548M08Rik, Fosl1, Tmbim1, Serpinb9f, Dlg2, Lrrc10b, Hs6st3, Kirrel3,
Layn, Lpin2, Gid4, Ucn2, Glud1, Hr, Vmn1r43, Emp1, Cyb5r3, Igsf9b, Lctl, Papss2, Dusp5, Ugcg, Diras2, Vwa8, S100a3, Tmem117, Desi2, Nmnat2, Ptchd1, S100a4, Eml1, Mfrp, Mctp2,
Inpp4b, Clca3b, Snap91, Neu2, Slc45a3, Otogl, Hhatl, Fbxl16, Trbv6, Glul, Nebl, Map6, Ccdc3, Syngr1, Il11, Clca4a, Doc2b, Stard10, Liph, Sgk1, Sox9, Nptxr, Cav1, Paqr9, Krt13,
Kcnn4, Lamc1, Adss1, Plaur, Bhlhe40, Rbfox1, Pcolce2, Pkn3, Cd109, Col4a5, Adgrg2, Atp6v0d2, Serpinb8, Vmn1r45, Slc6a7, Baalc, Atosb, Prune2, Fam180a, Adgrb1, Kremen1, Strbp, Cpne8, Bhlhe41, Serpinb9d,
Col5a3, Pla2g5, Serpinb9, Dlg1, Bend6, Nckap1l, Pthlh, Camk1d, Sp8, Vmn1r44, Nhsl3, Sgms2, Fcgr4, Fam185a, Anxa2, Klhl40, Dpt, Cfap144, Tmem65, Mamld1, Astn1, Sgsm2, Xpr1, Lrrc4c, Tmem158,
Pi4k2b, Nmu, Pcdhac2, Edil3, Il34, Prss23, Cpeb1, Prl2c5, Lingo3, Artn, Hopx, Batf3, Serpinb1a, Prex2, Nfatc2, Cdh13, ADSS, Lpar1, Tmem26, Vim, Foxo6, Dlgap2, Slc15a3, Xcr1, Clgn,
Ppm1l, Prss3b, Serpinb9b, Fbxl13, Cdk5r1, Pak1, Celf4, Klf10, Hba-a2, Prl2c3, Anxa4, Astn2, Lrrc8d, Prl2c2, Insyn1, Get1, Lgals3, Cimap1c, Slc7a4, Nfatc1, Gm14542, Capg, AC164883.2, Itga6, Rap1gap2,
Duox2, Arhgef3, Helt, Tmem43, Spire1, Foxn2, Oit3, Osbp2, Tgfbi, Mogat2, Klf4, Tmprss11f, Rufy4, Rtn4, Mmp15, Lamc2, Clvs1, Slc37a2, Galnt15, Tgfb1, Lrrd1, Abr, Cflar, Hivep3, Oaf,
Serpinb9e, Arhgap44, Igfbp6, Dap, Notum, Diras1, Cav2, Gipc2, Tmem178b, Casq2, Epb41l1, Gm4131, Trib1, Rab7b, Col4a6, Vtcn1, Anxa8, Nup210, Osbpl9, Adgra1, Pkp3, Fxyd5, Ano1, Cd28, Tspan5

Study: GSE89014
